GSE147662 2 V 4 NICOTINAMIDE MOUSE
Mus musculus, Enrichr library RummaGEO DrugPerturbations 2025

Study: GSE147662
Set type: genes differentially expressed after treatment with a drug or compound
Resource: https://rummageo.com/

Up-regulated or higher (718):
Tyms, Usp1, Cenpo, Tmem184c, Colq, Cd79b, Ctsg, Spc25, Bard1, Tmprss3, Slc20a1, Prss57, Mcm3, Nup155, Tespa1, Kntc1, Tarbp1, Rgcc, Hpse, Cdk6, Rgs10, Gfod1, Prkcb, Stil, Cd53,
Ermp1, Rasal1, Scpep1, Ppp3cc, Il31ra, Dusp5, Enkd1, Vpreb1a, Atad5, Cybb, Cenpp, Mybl2, Mars2, Cdca2, Fignl1, Il18r1, Mxd3, Metrn, Pan3, Arl6ip1, Rad9a, Zc3hav1l, Milr1, Lat2, Crybg3,
St6gal1, Lpcat2, Selenoh, Kif15, Rasgrp2, Cnih1, Cebpa, Prc1, Gins2, Cd19, Ptbp3, Espl1, Pola2, Tcf7, Dna2, Sell, Il18rap, Prag1, Drc7, Padi2, Lrp1, Igll1, Slc9a9, Bcl2l11, Recql4,
Mutyh, Ly6d, E2f2, Zcwpw1, Skp2, Gm2a, Neil3, Trp53inp1, Cd96, Palm, Chst15, Lig1, Sv2a, Nmral1, Pld4, Nucks1, Traf3ip2, Cox5a, H1f1, H2ax, Cep76, Cdkn3, Ncapd2, Cdca7, Haao,
Banf1, Gapt, Topbp1, Cdkn2c, Cdc25a, Cdca3, Panx1, Ckap2, Stmn1, Knl1, Nup210, Cd93, Rcsd1, Rad54l, Xrcc6, Gins1, Cdc7, Ogn, Macroh2a1, Jakmip1, Myl10, Asf1b, Cenpk, Nsl1, Rnf141,
Arap2, Acss1, Cdv3, Shmt1, Lgmn, Sh2d5, Nuf2, Gphn, Cdkn1a, Lta4h, Cep85, Nup37, Dck, Rad51b, Mmgt1, Atp1a3, Mex3b, Sorcs2, Baz1a, Kif20a, Fbxo5, Blnk, H2ac20, Hes1, Kif18a,
Aspm, Mcm8, Fanci, Rfc4, Prps2, Dusp6, Snx30, Oip5, Ncapg2, Cenph, Cep55, Notch1, Tpcn1, Chdh, Bfsp2, Rbm47, Rfwd3, Sapcd2, Trip13, Mad2l1, Ldlrad4, Tmem121, Pax5, Tmtc1, Cd6,
Spdl1, Pag1, Nucb2, Ucp2, Dbf4, Polq, Arhgef39, Slc43a3, Emp1, Gins3, Cmtm7, Nedd9, Trim16, H1f4, Kcna3, Pde3b, Kif11, Ssh2, Pdzd4, Esco2, Mpo, B4galnt1, Chek1, Mgst2, Lmnb1,
Otulinl, Grap2, Kif24, Stk17b, Ccne1, Clec12a, H2az1, Fanca, Ska3, Cdca5, Ttf2, Rtkn2, Sgo1, Wdr76, Depdc1b, Rrm1, Alg8, Mns1, Rbbp8, Mcm10, Nusap1, Rag2, Kpna2, Camkv, Tk1,
Kmo, Pard6g, Unc119b, Mis18bp1, Ptp4a3, Mctp2, Mcm4, Sass6, Sema3d, Timeless, Cbx2, Plac8, Ccna2, Runx3, Cenpn, Lrr1, Themis2, Rnf157, Dntt, Armcx4, Aunip, Bub1b, Ckap5, Cd47, Rgl1,
Uhrf1, Gfra1, Tex30, Shisa2, Dusp7, Parvg, Mphosph9, Rad51c, Npc1, KIF4A, Arl5c, Tuba1b, Xpo1, Slc7a5, Cpa3, Slc4a7, Kmt5a, Tlr9, Sntb1, Arhgap30, Ezh2, Fam167a, Tlr7, Anp32e, Atad2,
Blk, Lck, Il17ra, Ncapd3, Slc68a1, Tfrc, Cyth1, Slc7a1, Slc37a2, Eme1, Atp1b3, Btla, Ccnb1, Nemp2, Camk1d, Zfp704, Shcbp1, Lbr, Brca1, Card9, Cks2, S1pr3, Tpx2, Chaf1a, Cks1b,
Bin1, Tpm4, H2ac25, Ets1, Plk1, Sorl1, Tm6sf1, Cdk1, Anln, Srl, Pip4k2a, Ablim1, Tfdp1, Hmgn2, Cdca8, Cdc25c, Dtl, Sh3bgrl3, Slc27a2, Them6, Kctd12, Bmp2k, Rcc1, Hirip3, Pask,
Stn1, Unc93b1, Cd33, Ska1, Slamf6, Pgls, Itga4, Dtx4, Trem1, Zfp367, Rbl1, Gfra2, Parpbp, Vpreb3, Cenpf, Ikzf1, Mycl, Pdxp, H3c1, Trh, Cecr2, Plk4, Bub1, Zgrf1, Hmgb2,
Ccl5, Cass4, Wdhd1, Hmmr, Rel, Cotl1, Zbed4, Ercc6l, Clnk, Nek2, Tifab, Icos, P2rx3, Mgat4a, Cnot9, KIAA0040, Dhfr, Stambpl1, Maml3, Cst7, Aaas, Hrob, Cox6a2, Bdh1, Sema4a,
Aurkb, Suz12, Slc34a1, Kif17, Sacs, H2ac4, Brip1, Slc49a4, Jpt1, Cep152, E2f8, Cdc6, Rrm2, Rfx7, Chst3, Trim59, Fam111a, Plekha7, Fbxo48, Smc2, Cyb561a3, SGO2, Poc1a, Col19a1, Arsb,
Mmp11, Atp13a3, Tasl, Adgrg3, Sdc1, Syk, Parp8, Myl4, Tgfb1, Cip2a, Foxn2, Mst1r, Ticrr, Hmgb1, Arhgap11a, Melk, Ly86, Ifngr2, Il7r, Ccr7, Ddias, Mki67, Pou6f1, Irf8, Il12a,
Gpr25, Fam78a, Slc29a1, Prr5, Sytl2, Crip1, Cenpa, Flt3, Dscc1, Cdc45, Rad18, Mzb1, Cd37, Ubash3a, Mn1, Mms22l, Ly9, Pik3ap1, Ung, Golm1, Ndc80, Lef1, Hmga1, Nkg7, Gmnn,
Pimreg, Ttk, Ccdc88c, Fam72a, Sema4d, Cd52, Ulbp1, Dpp4, Ncapg, Gmfg, Ube2s, Ppih, Dgke, Tbxa2r, Pacc1, Cd86, Pole, Donson, Pkmyt1, Plekhf2, Cdk2ap1, Slc39a10, Blm, Ipcef1, Sipa1,
Pole2, Cep164, Hells, Cenpm, Gimap4, Birc5, Tuba1c, Kif23, Cd180, Slc35d3, Rgs8, Brca2, Cux1, Pold1, E2f1, Mthfd2, Nasp, B3gnt2, Tmem108, Ccdc18, Gria3, Lin9, Btg2, Clspn, Tipin,
Arhgap33, Rmi2, Slc9a5, Slc25a37, Diras2, Ccnf, Iqgap3, Ankle1, Cenpe, Rasa4, Akap12, Snx9, Kcng1, Prr11, Gprin3, Troap, Rara, Fen1, Tcf19, Mcm7, Bank1, H1f5, Sstr2, Tmem268, Cd48,
Cd244a, Slc9a2, Ticam2, Marcks, Haspin, Pou2f2, Rtn4ip1, B4galt1, Rnf26, Cep128, Spns3, Hjurp, Syce2, Mcm6, Pmf1, Il17rb, Spag5, Marcksl1, Chtf18, Dut, Lax1, Rab44, Nog, Orc6, Cit,
Desi1, Ncf1, Glrx5, Haus6, Rad51ap1, H3c13, Itgax, Ncaph, Pidd1, Mthfd1l, Fgf13, Suv39h1, Cdc20, Ankrd44, Mmd, Elane, Tubb4a, KIAA0930, Pclaf, Pik3r6, Gpat3, Cbx5, Lynx1, Lca5, Scn4b,
Ect2, 2900026A02Rik, Depdc1a, Eri2, Tyrobp, Cd79a, Adam2, Csf2rb, Kif18b, Mcm2, Irag1, Nt5dc2, Pola1, Cnn3, Zwilch, Ube2c, Ust, Nlrc3, Top2a, Ass1, Ckap2l, Impdh1, Incenp, Tmsb10, Ska2,
Ttc13, Mtbp, Aspn, Slc16a1, Card6, Akna, Fancd2, Ndc1, Dnajb13, Satb1, St3gal6, Cdca4, Tspan2, Gen1, Rad54b, Ncf4, Atp1b1, Dock10, Smtn, Pif1, Steap3, Ttyh2, Camsap2, Ephb2, Me2,
Tmem229b, Cdk19, Foxm1, Lgals1, Cds1, Slbp, Evl, Aurka, Racgap1, Pou2af1, Septin11, Rag1, Arpp21, Pbk, Irf4, Knstrn, Shisal1, Kif22, Rpa2, Exo1, Tedc1, Fabp5, Hat1, Selplg, Mgat5,
Ptger2, Cd28, Zfp422, Kif2c, Tacc3, Rab7b, Cracdl, Cd34, Rgs2, Gtse1, Nrm, Azin1, Rnaseh2b, Prim1, Aldh1b1, Ggta1, Atp8b4, Cep72, Nup205, Dlgap5, Arhgap19, Stum, Paxip1, Arl4c, Cntrob,
Endod1, Tmpo, Tapt1, Dgkd, Kif14, Smc4, Mcmbp, Fcho1, Cdt1, HLA-DOB, Ccne2, Spc24, Ctr9, Bsn, Ccnb2, Wdr62, fh, Phf5a, Itgal, Tmem150b, Chsy1, Cenpi, Rad51, Ctss, Ebf1,
Lgals9, Pabir2, Tmem119, H1f2, Mastl, Pcna, Nup93, Cxcr4, Mcm5, Tbc1d31, Bcl7a, Tifa, Kif20b, Parp1, Card11, Pde2a, Chchd10, Cdc27

Down-regulated or lower (1145):
Abca4, Abcc1, Abcc5, Abcg2, Acacb, Acad10, Acot11, Acox1, Acp3, Acsl3, Acvr1b, Acyp1, Adam22, Adam9, Adamtsl5, Adarb1, Adcy6, Adcy9, Adgra3, Adgre5, Adgrg1, Adgrg2, Adgrl1, Adgrl2, Adgrl4,
Afap1l1, Afdn, Aff4, Ago3, Ago4, Agpat4, Agrn, Ahr, Ak1, Akap7, Akap8l, Alcam, Aldh1l1, Aldoa, Als2, Als2cl, Amigo1, Amigo2, Amot, Amotl2, Ampd2, Ampd3, Angpt1, Ank, Anxa5,
Anxa7, Anxa9, Apbb1, Apbb2, Aph1b, Aplp2, Apoe, App, Por, Arhgap12, Arhgap23, Arhgap28, Arhgap29, Arhgap31, Arhgap32, Arhgap5, Arhgap6, Arhgef12, Arhgef17, Arhgef25, Arhgef28, Arhgef40, Arhgef5, Arid5b, Armcx1,
Arpin, Arrb1, Arrdc4, Dok1, Art4, Asah1, Asb4, Asns, Asph, Atn1, Atp10a, Atp11a, Atp7b, Atp8a1, Atxn1, B4galnt4, B4galt4, B4galt6, Bag3, Basp1, Batf, Batf2, Bcam, Bcl3, Bend7, Bex2,
Bex4, Bgn, Bhlhe40, Bicdl1, Bin2, Bmp1, Bmp4, Bmpr1a, Bmpr2, C1qtnf4, C1rl, Ca2, Cables1, Cadps2, Camk1, Camkk1, Camsap3, Camta2, Capg, Card10, Card19, Caskin2, Castor2, Cavin1, Cavin2,
Cavin3, Cbarp, Cbfa2t3, Cbx6, Cbx7, Cc2d2a, Ccdc112, Ccdc136, Ccdc149, Ccdc171, Ccdc8, Ccdc88a, Ccm2l, Ccpg1, Cd200r1, Cd274, Cd38, Cd55, Cd63, Cd9, Cd99l2, Cdc42bpa, Cdc42bpb, Cdc42ep4, Cdcp1,
Cdk18, Cdkn1c, Cebpb, Cemip2, Cep126, Cep170b, Cept1, Cerkl, Cers4, Chchd7, Chic1, Chrm3, Chrnb1, Chst2, Cic, Cited2, Cldn12, Cldn5, Clec11a, Clec1a, Clec1b, Clec9a, Clip2, Clip3, Cln3,
Clock, Clstn1, Clstn3, Cltb, Clu, Cmas, Cmtm4, Cnot12, Col16a1, Col4a1, Col4a2, Coq8a, Cpeb2, Cpne2, Cpne8, Cpq, Cracd, Cracr2b, Creb3l2, Crebrf, Creg1, Crim1, Crispld1, Csad, Csf3r,
Csgalnact1, Csnk1e, Ctbp2, Ctdsp2, Ctf1, Ctnnal1, Ctnnd1, Ctsc, Ctsf, Cttn, Cuedc1, Cul7, Cul9, Cyp26b1, Cyp4v3, Cyp7b1, Cyren, Cysltr2, Cytip, Dab2ip, Dach1, Dapp1, Dcaf6, Ddr1, Def8,
Dennd1c, Dennd2d, Dennd4a, Dennd5b, Deptor, Dgkg, Diaph1, Dio2, Dip2a, Dip2c, Dlg3, Dlg4, Dlg5, Dlgap4, Dlk1, Dmpk, Dmwd, Dmxl2, Dnaaf3, Dnaja4, Dnajb2, Dnajb4, Dnajb9, Dnm3, Dock1,
Dock6, Dock7, Dock9, Drc8, Dst, Dstn, Dtd1, Dusp16, Dusp3, Dusp4, E2f5, Ece1, Echdc1, Eda2r, Eepd1, Efcab14, Efcc1, Efna1, Efnb1, Egr1, Ehbp1, Ehbp1l1, Ehd3, Lbp, Eid2,
Eif4e3, Elmo3, Emilin1, Eml2, Eng, Eno2, Enpp4, Enpp5, Eogt, Hlf, Epb41, Epb41l1, Ephb4, Eps8, Eps8l2, Erc1, Erln, Esam, Erf, Ets2, Eva1b, Evc2, Evi5l, Exoc3l, Exoc3l2,
Exoc6b, Extl3, Eya1, Eya2, Ezh1, F11r, F2r, F2rl3, Faap20, Fam110c, Fam131a, Fam171a1, Fam174b, Fam184a, Fam217b, Fam219a, Fat1, Fbxo10, Fbxo9, Fcgrt, Fcho2, Fchsd1, Fer, Fermt3, Fgd1,
Fgd3, Fgd5, Fgf11, Fgfr3, Fhdc1, Fhl1, Ficd, Fkbp9, Fli1, Flot1, Flot2, Flt3l, Flywch1, Flywch2, Fmo5, Fnbp1l, Fosl2, Foxd2, Foxj2, Fpgt, Frrs1, Fry, Fsd1l, Fstl1, Fut8,
Fyb1, Fzd3, Fzd8, Gaa, Gab1, Gabarapl1, Gabbr1, Gabre, Galc, Galnt6, Garre1, Gas2l1, Gas6, Gata2, Gata3, Gbx2, Gch1, Gclm, Gcnt1, Gcnt2, Gdf1, Gfi1b, Gfpt1, Ggh, Ghrl,
Gipc3, Glul, Gm527, Gmnn, Gmpr, Gng11, Gp9, Gpr162, Gpr183, Gpr4, Gprasp1, Gprasp2, Gpx3, Grb10, Grik5, Grina, Grk3, Grn, Gsap, Gse1, Gstt1, Gucy1a1, Gyg1, Gypc, H1f0,
H6pd, Hacd4, Hdgfl3, Heatr5a, Heg1, Hemgn, Hgsnat, Hid1, Hk1, Hk2, Hk3, Hmgn3, Hnmt, Hnrnpll, Homer1, Cpd, Hoxa10, Hoxa3, Hoxa5, Hoxa6, Hoxb2, Hoxb3, Hoxb4, Hoxb5, Hoxb6,
Hoxb8, Hoxc6, Hpgds, Hsd17b10, Hsd3b7, Hsdl2, Hspa12b, Htr2a, Ica1, Ids, Ier3, Ifih1, Ift172, Igdcc4, Igf1r, Igf2bp1, Igip, Igsf10, Igsf9b, Ikzf2, Ikzf4, Il11ra1, Il15, Il15ra, Il1rapl2,
Impact, Inafm1, Inf2, Inka1, Inppl1, Insl3, Insrr, Ipo8, Iqsec1, Irak3, Irak4, Irf2bpl, Irf6, Isg20, Itga2b, Itga3, Itga5, Itga6, Itgb3, Itih5, Itm2a, Itm2c, Itprid2, Itpripl2, Itsn1,
Jade2, Jak2, Jak3, Jam2, Jam3, Junb, Kcna4, Kcnip3, Kcnk5, Kctd17, Kdm5b, Kdr, Khk, KIAA1614, Kif1b, Kif21a, Kit, Kiz, Klc4, Klf10, Klf9, Klhl2, Klhl23, Klhl3, Klhl4,
Klk8, Krabd3, Krt18, Ksr2, Lama5, Lamp2, Lancl3, Lcp2, Ldaf1, Ldhb, Ldhd, Leng9, Letm2, Lgals3bp, Lgals4, Lgr4, Lmbrd1, Lmcd1, Lmo2, Lonp2, Lonrf3, Lox, Loxl3, Lpar6, Lratd2,
Lrch2, Lrrc10, Lrrn1, Lsr, Lst1, Ltb, Ltbp3, Lurap1, Lysmd2, Mab21l2, Maff, Mafg, Maged1, Maged2, Magee1, Mageh1, Mamdc2, Mansc1, Map7d3, Mapk12, Mapkapk3, Mapre3, Marchf8, Marchf9, Marveld1,
Marveld2, Mast4, Matk, Matn4, Mboat2, Mcfd2, Mctp1, Mdfi, Mdfic, Mecom, Med12l, Megf8, Meis1, Meis3, Hgf, Mettl27, Mfhas1, Mfsd6, Mgrn1, Mib2, Micall2, Mims2, Mindy1, Mink1, Mitf,
Mllt3, Mmp14, Mmrn1, Morc4, Mpdz, Mpl, Mpzl1, Mr1, Mrpl52, Msantd4, Mtcl2, Mthfr, Mtss2, Mturn, Muc1, Muc13, Mvp, Myadm, Mycbp2, Mycn, Myct1, Mylk, Myo1e, Myo1d, Myo5c,
Myo6, Myof, Myom1, Nab1, Nab2, Nadk2, Nap1l3, Napb, Naprt, Nav2, Nbea, Nbeal2, Nceh1, Nckap1, Ncoa1, Ndel1, Ndn, Ndrg1, Nedd4, Neo1, Nfat5, Nfatc2, Nfe2, Nfe2l2, Nfia,
Nfic, Nfix, Nfkb2, Nfkbia, Nhsl2, Nhsl3, Niban1, Ninj1, Nipsnap2, Nkapl, Nkx2-3, Nlgn2, Nol4l, Npdc1, Npr2, Nqo1, Nr3c2, Nrbp2, Nrg4, Nrip1, Nrxn1, Nsf, Nsmf, Nsun7, Nt5c3,
Ntn4, Nucb1, Nudt14, Numbl, Nupr1, Nwd1, Nynrin, Oas3, Obsl1, Ocel1, Ocln, Ocrl, Ophn1, Optn, Ormdl3, Osbpl1a, Osgin1, Osmr, Otub2, P2rx1, P3h3, Pabpc1l2b, Pabpc4l, Padi4, Pafah2,
Palld, Panx2, Paqr7, Pard3b, Pard6b, Parp12, Parp4, Patj, Pbx1, Pbx3, Pcbd1, Pcdh7, Pcdhgb1, Pclo, Pcp4l1, Pde8a, Pde9a, Pdgfd, Pdk3, Pdlim1, Pdlim7, Pdzk1ip1, Pea15a, Pear1, Per1,
Per3, Perp, Pex11a, Pfkm, Pfkp, Pgap4, Pgap6, Pglyrp2, Pgm1, Phactr1, Pheta2, Phf1, Phf21b, Phlda2, Pik3ip1, Pim1, Pim2, Pink1, Pip4p2, Pip5k1b, Pitpnm1, Pja1, Pja2, Pkhd1l1, Pkn1,
Pkn3, Pla2g4a, Plag1, Plcb2, Plcb3, Plcb4, Plcl1, Pld3, Plec, Plekha5, Plekha8, Plekhg6, Plekho2, Plgrkt, Plk2, Plod2, Plppr2, Plppr3, Pls3, Plscr2, Plscr4, Plxdc2, Plxna1, Plxnc1, Pm20d2,
Pnma8c, Podnl1, Podxl, Porcn, Pou6f1, Ppic, Ppp1r13b, Ppp1r15a, Ppp1r26, Ppp1r3e, Ppp1r9a, Ppp1r9b, Prcp, Prdm16, Prdm5, Prex2, Prkag2, Prkar2b, Prkch, Prkcq, Pkd1, Prkd1, Pkd2, Prkg1, Prmt2, Procr,
Prpf40b, Prr13, Prrg2, Prtn3, Prxl2a, Psd3, Ptafr, Ptger3, Ptger4, Ptgs1, Ptk2b, Ptpn12, Ptpn14, Ptpn21, Ptprk, Pura, Pygl, Pygm, Qsox1, Rab11a, Rab11fip1, Rab11fip3, Rab11fip5, Rab27b, Rab37,
Rab38, Rab6a, Rab6b, Rabac1, Rai14, Ramp2, Rap1gap, Rarb, Rarg, Rasgef1b, Rasip1, Raver2, Rbbp9, Rbfox2, Rbl2, Rbp1, Rbpjl, Rbpms, Rbpms2, Rcan3, Rcn3, Rcor3, Rdh10, Rec8, Reep2,
Rgp1, Rgs1, Rgs14, Rgs18, Rhbdd2, Rhbdf1, Rhobtb3, Rhof, Rhoj, Rigi, Rin2, Rint1, Rmdn1, Rnf11, Rnf125, Rnf144b, Rnf208, Rnf217, Rnf24, Ro60, Robo4, Ror2, Rora, Rorb, Rorc, Rps6ka3,
Rps6ka6, Rragb, Rsad2, Rtkn, Rtl5, Rtp4, Runx1t1, Rusc2, Ryk, S100a1, S100a13, S100a6, S1pr1, Sall2, Samd12, Samd9l, Samhd1, Saraf, Sash1, Sbno2, Sbspon, Scamp1, Scarf1, Scly, Sdc2,
Sdcbp, Sdsl, Sec14l1, Sec14l2, Selenom, Selenon, Selenop, Selenow, Selp, Sema7a, Septin5, Septin8, Serpinf1, Serpinh1, Sertad2, Setbp1, Sfrp1, Sft2d2, Sgce, Sgms1, Shank3, Shfl, Shisa5, Shroom4, Six5,
Skap2, Ski, Slamf1, Slc12a2, Slc16a12, Slc16a9, Slc18a1, Slc18a2, Slc22a17, Slc24a5, Gda, Slc25a27, Slc26a1, Slc27a6, Slc2a1, Slc2a3, Slc35e4, Slc39a13, Slc41a1, Slc48a1, Slc52a3, Slc6a15, Slc7a4, Slc7a8, Slc8a1,
Smagp, Smarca2, Smpdl3a, Snap23, Snap47, Sncaip, Snrpn, Snx14, Snx16, Snx33, Socs3, Socs5, Sorbs3, Sord, Sox13, Sox6, Spaca6, Spns2, Spo11, Spred1, Spred3, Sptbn2, Sptlc2, Srd5a1, Srgap3,
Srxn1, Ssh3, St3gal1, Stard10, Stard4, Stat3, Stat5a, Stau2, Stk25, Stk38l, Stk39, Ston2, Stx7, Stxbp1, Stxbp2, Stxbp4, Stxbp5, Sult1a1, Svil, Syde1, Syde2, Syne1, Syne2, Syngap1, Syngr1,
Syt11, Sytl5, Tacr1, Tacstd2, Taf9b, Tal1, Tamalin, Tanc2, Tas1r1, Tbc1d12, Tbc1d2, Tbc1d8, Tbc1d8b, Tbc1d9, Tbkbp1, Tbxas1, Tcaf1, Tceal1, Tceal3, Tceal8, Tcf15, Tcp11l1, Tcp11l2, Tdrd7, Tdrd9,
Tek, Tent5c, Tfec, Tfpi, Tfr2, Tgfbi, Tgfbr3, Tgm1, Tgm2, Ticam1, Tie1, Timp2, Timp3, Tinagl1, Tjp1, Tjp2, Tlcd2, Tle2, Tle6, Tlr4, Tmem140, Tmem150a, Tmem158, Tmem176a, Tmem176b,
Tmem215, Tmem271rt, Tmem273, Tmem40, Tmem63a, Tmem71, Tmem9, Tmem9b, Tmtc2, Tmub1, Tnfaip2, Tnfrsf18, Tnfrsf1b, Tnfsf10, Tnfsf12, Tnfsf14, Tnip1, Tnip2, Tnip3, Tnni3, Tns2, Tom1, Tom1l1, Tom1l2, Tor4a,
Tpm1, Tpst2, Traf1, Treml2, Trib2, Trib3, Trim46, Trim47, Trim62, Trim8, Trip6, Tro, Trpc6, Trub1, Tsc22d3, Tspan4, Ttc28, Ttc39a, Ttc39b, Ttll7, Tuft1, Txnip, Uap1l1, Uba7, Ube2l6,
Ubl7, Ubqln2, Ubxn6, Unc119, Unc13d, Unc45b, Upp1, Usp32, Usp54, Utrn, Uvssa, Vamp5, Vamp8, Vash1, Vdr, Vegfc, Vezf1, Vill, Vipr2, Vldlr, Vmp1, Vps13c, Vps37b, Vsig2, Vwf,
Wasl, Wbp1l, Wdfy3, Wdr13, Whamm, Wls, Wwp2, Wwtr1, Xbp1, Xk, Xkr6, Yipf2, Zbtb20, Zbtb4, Zbtb7b, Zc2hc1a, Zc3h12b, Zdhhc1, Zdhhc17, Zfand5, Zfhx2, Zfp354c, Zfp36l2, Zfp385a, Zfp462,
Zfp467, Zfp516, Zfp521, Zfp532, Zfp57, Zfp711, Zfp827, Zfpm1, Zfr2, Zfyve9, Zg16, Zkscan4, Zmynd15, ZNF23, ZNF248, Zscan26, Zswim6
